Gene list: LJP006 HME1 3H-AZD-5438-1.11
Species: Homo sapiens
Database: Enrichr library LINCS L1000 Chem Pert
Set type: genes differentially expressed after treatment with a drug or compound
Resource: https://clue.io/

Up-regulated or higher (55):
AGR2 ALCAM BCL11A BHLHE40 CDH1 COBL CPE CXADR CXCR4 CYFIP2 DPM3 ECM1 EGR1 EIF5A EMX2 EPCAM EREG FAM162A FGF13 IGFBP2 IL1B LEF1 LGR5 MAGEA3 MAGEA6
MAP7 MECOM MMP9 NEBL NR4A2 OSBPL10 PAWR PERP PLCB1 PPT1 PRAME QPCT RAC2 RGS10 SATB2 SCNN1A SH3BGRL SNX10 SST TARBP1 TES TICAM1 TMEM158 TMEM230 TOX3
TPD52 TPD52L1 WFDC1 WIF1 ZNF91

Down-regulated or lower (67):
- ABL1 (ABL proto-oncogene 1, non-receptor tyrosine kinase)
- ADO (2-aminoethanethiol dioxygenase)
- ADRB2 (adrenoceptor beta 2)
- AKAP12 (A-kinase anchoring protein 12)
- AURKA (aurora kinase A)
- BAG3 (BAG cochaperone 3)
- BICC1 (BicC family RNA binding protein 1)
- CBLB (Cbl proto-oncogene B)
- CCNF (cyclin F)
- CDC25A (cell division cycle 25A)
- CDCA4 (cell division cycle associated 4)
- CDKN1B (cyclin dependent kinase inhibitor 1B)
- CITED2 (Cbp/p300 interacting transactivator with ED-rich tail 2)
- CLEC2B (C-type lectin domain family 2 member B)
- CRISPLD2 (cysteine rich secretory protein LCCL domain containing 2)
- DCN (decorin)
- DDIT4 (DNA damage inducible transcript 4)
- DNAJB1 (DnaJ heat shock protein family (Hsp40) member B1)
- DTX4 (deltex E3 ubiquitin ligase 4)
- DYRK2 (dual specificity tyrosine phosphorylation regulated kinase 2)
- EIF5 (eukaryotic translation initiation factor 5)
- FEM1B (fem-1 homolog B)
- FHL2 (four and a half LIM domains 2)
- FOXO1 (forkhead box O1)
- FZD7 (frizzled class receptor 7)
- GAS1 (growth arrest specific 1)
- HMOX1 (heme oxygenase 1)
- HSPA6 (heat shock protein family A (Hsp70) member 6)
- HSPA8 (heat shock protein family A (Hsp70) member 8)
- HSPH1 (heat shock protein family H (Hsp110) member 1)
- KANSL2 (KAT8 regulatory NSL complex subunit 2)
- KCTD12 (potassium channel tetramerization domain containing 12)
- KLHL9 (kelch like family member 9)
- KRT14 (keratin 14)
- KRT5 (keratin 5)
- MAPK6 (mitogen-activated protein kinase 6)
- MAT2A (methionine adenosyltransferase 2A)
- MYBPC1 (myosin binding protein C1)
- NEAT1 (nuclear paraspeckle assembly transcript 1)
- NET1 (neuroepithelial cell transforming 1)
- NFIL3 (nuclear factor, interleukin 3 regulated)
- NNMT (nicotinamide N-methyltransferase)
- PDGFA (platelet derived growth factor subunit A)
- PLIN2 (perilipin 2)
- PTX3 (pentraxin 3)
- PUF60 (poly(U) binding splicing factor 60)
- RGS2 (regulator of G protein signaling 2)
- RGS4 (regulator of G protein signaling 4)
- SCGB2A2 (secretoglobin family 2A member 2)
- SERPINH1 (serpin family H member 1)
- SIRT3 (sirtuin 3)
- SMAD3 (SMAD family member 3)
- SNX11 (sorting nexin 11)
- SOX4 (SRY-box transcription factor 4)
- SPINK1 (serine peptidase inhibitor Kazal type 1)
- SPON2 (spondin 2)
- SUV39H1 (SUV39H1 histone lysine methyltransferase)
- TCN1 (transcobalamin 1)
- TIMP3 (TIMP metallopeptidase inhibitor 3)
- TLR4 (toll like receptor 4)
- TSC22D3 (TSC22 domain family member 3)
- TUBB2A (tubulin beta 2A class IIa)
- TXLNA (taxilin alpha)
- UAP1 (UDP-N-acetylglucosamine pyrophosphorylase 1)
- VAPA (VAMP associated protein A)
- ZFP36L2 (ZFP36 like 2 zinc finger CCCH-type)
- ZMIZ1 (zinc finger MIZ-type containing 1)
